Set: Microprotein Minion Fusion Formation GSE97764 1
Species: Mus musculus
Database: Enrichr library RNAseq Automatic GEO Signatures Mouse
Study: GSE97764
Set type: genes differentially expressed between conditions of a GEO RNA-seq study

Up-regulated or higher (250):
4833439L19Rik, Abcd2, Abhd16a, Abhd5, Acadvl, Aco2, Acot13, Adsl, Agtpbp1, AI314180, Akt1s1, Alkbh5, Amd1, Ankrd40, Apba3, Atf5, Atp5f1a, Atp5f1b, Atp5f1c, Atp5f1d, Atp5f1e, Atp5mc1, Atp5me, Atp5mf, Atp5mj,
Atp5mk, Atp5pd, Atp5pf, Atp5po, Bckdha, Bckdk, Bltp2, Bola3, Cdc34, Cep104, Chchd3, Chpt1, Cisd3, Clpb, Coq5, Cox10, Cox14, Cox4i1, Cox5a, Cox5b, Cox5b-ps, Cox6b1, Cox6c, Cox7b, Cox7c,
Cs, Cul3, Cyc1, Dcun1d2, Decr1, Dele1, Dennd4b, Det1, Dhrs11, Dlat, Dmac2, Dnajc21, Drap1, Dusp23, Dym, Eci1, Ecsit, Egln1, Egln2, Eml1, Endog, Entpd4, Epb41, Eri3, Fads6,
Fam220a, Fastk, Fbxw5, Fh1, Fkrp, Foxn3, Gapdh, Gatd3a, Gfm1, Gid4, Glo1, Gm10053, Cycs, Gm4459, Gm7336, Got2, Gpd2, Gpi1, Gstp2, H2ac19, Hadha, Hdhd2, Higd2a, Idh3a, Idh3b, Idh3g,
Ilrun, Immt, Isca1, Iscu, Jtb, Kctd15, Kdr, Kif16b, Klhdc3, Klhl21, L2hgdh, Lbx1, Letm1, Lmtk2, Man2a2, Map2k3, Map3k10, Mccc1, Mcee, Mdh2, Mfsd8, Micos10, Mims1, Mipep, Mob2,
Mpc2, Mpst, Mrpl42, Mrpl51, Mrpl55, Mrps21, Mxi1, Nap1l4, Ndufa1, Ndufa10, Ndufa11, Ndufa12, Ndufa13, Ndufa2, Ndufa5, Ndufa6, Ndufa7, Ndufa8, Ndufa9, Ndufab1, Ndufaf5, Ndufb10, Ndufb11, Ndufb2, Ndufb4,
Ndufb4c, Ndufb5, Ndufb7, Ndufb8, Ndufb9, Ndufs3, Ndufs5, Ndufs6, Ndufs7, Ndufs8, Ndufv1, Ndufv3, Nf2, Nfic, Nrdc, Nudt19, Nudt6, Ogdh, Opa1, Opa3, Oplah, Oxct1, Pabpc4, Park7, Parp6,
Pde4a, Pdf, Pdpr, Pfkfb3, Phb1, Pkdcc, Pkm, Pmpca, Polr2m, Ppm1a, Prdx3, Prxl2b, Ptges2, Qser1, R3hdm2, R3hdm4, Rabac1, Rad23a, Ramp1, Rangrf, Rasgrp3, Rhot2, Ric8b, Rps6ka2, Rtn4ip1,
S100a1, Sdha, Sdhb, Sdhc, Slc25a11, Smyd2, Sod2, Ss18l2, St3gal2, Suclg1, Taco1, Tbc1d16, Tex2, Tfb2m, Tfeb, Thap12, Timm17a, Timm29, Tle5, Tmcc2, Tmem126a, Tmem143, Tmem147, Tmem201, Tmem94,
Tpi1, Trak1, Trak2, Trib2, Ttc7b, Tusc2, Ube3b, Ubl4a, Uqcc1, Uqcc2, Uqcc6, Uqcr10, Uqcr11, Uqcrc1, Uqcrc2, Uqcrq, Usp24, Vegfb, Wdtc1, Zcrb1, Zfand3, Zfp652, Zfp91, Zfyve9

Down-regulated or lower (250):
Abca1, Abcg1, Abr, Abracl, Actn1, Actr2, Actr3, Adam19, Adar, Adgre1, Ahnak2, Aif1l, Anln, Anxa4, Apobec1, Apobec3, Apoe, Arf3, Arhgap11a, Arhgap45, Arl6ip1, Armcx2, Arpc5, Arrb2, Asah1,
Atad2, Atp6v1a, Axl, B2m, B4galt6, Bst2, C1qa, C1qb, C1qc, Capza1, Carhsp1, Casp3, Cbl, Ccna2, Ccr5, Cd300a, Cd33, Cd52, Cd53, Cd63, Cd82, Cdc25b, Cdk2, Cdk4, Cdk6,
Cep170, Cers6, Chd3, Cip2a, Clcn5, Clic1, Csf1r, Csrp2, Ctsb, Ctsc, Ctsh, Ctss, Ctsz, Cul7, Cx3cr1, Cxcr4, Cybb, Cyp4f18, Cyria, Dbn1, Dpy19l1, Ect2, Eef1a1, Egfr, Eif4a-ps4,
Eif4a1, Eno1, Fam91a1, Fcgr2b, Fndc3a, Frmd4a, Frmd4b, Ftl1, Galk2, Gnai3, Gpnmb, Gpr65, Grn, H2-D1, H2-K1, H2-T23, H2az1, H3f3b, Hdac1, Hexb, Hjurp, Hmgb2, Hmgb3, Hmgn1, Hmgn2,
Hmmr, Hnrnpf, Hsd17b12, Hsp90aa1, Dap, Icam1, Ifi204, Ifi30, Ifit2, Il10ra, Il13ra1, Irf7, Irf8, Itgax, Jpt1, Kif11, Kpna2, Lacc1, Lair1, Laptm5, Lgals1, Lgals3, Lgmn, Lmnb1, Lmnb2,
Lox, Lpcat2, Lrrc17, Ly6e, Lyz2, M6pr, Mad2l1, Madd, Man2a1, Man2b1, Mast3, Matn2, Mcm4, Mob1a, Mpeg1, Ms4a4a, Ms4a6b, Ms4a6c, Ms4a7, Myef2, Myo5a, Myof, Myog, Nasp, Ncapg2,
Ncf1, Nckap1l, Nfxl1, Nono, Notch2, Npc2, Npm1, Nusap1, Oasl2, Otulinl, Pclaf, Pdia3, Pld4, Plp2, Plxnb2, Ppib, Ppp1r14b, Prdx4, Prelid1, Prim1, Prkcd, Prr11, Psat1, Psmb8, Ptprc,
Ptprj, Rab8b, Ranbp1, Rasa3, Rbm3, Rcn1, Rcc2, Rigi, Rnasel, Rnf145, Rnf149, Rnf213, Rpl3, Rrm2, Runx1, S100a4, Samhd1, Sat1, Scd2, Sdcbp, Selenop, Septin9, Serp1, Sgpl1, Sirpa,
Skp2, Slc25a24, Slc25a5, Slc9a9, Slfn9, Smc2, Smc4, Snx1, Snx5, Soat1, Srebf2, Stat1, Stat2, Stmn1, Tap1, Tapbp, Tcirg1, Tgfbi, Thbs1, Tlr4, Tmem164, Tmem176b, Tmsb10, Tnfaip8, Tnfrsf1b,
Tns3, Top2a, Tor3a, Lcp1, Tpx2, Trim25, Tspo, Tuba1b, Tubb2a, Tubb5, Tubb6, Txn1, Uba7, Ucp2, Ugcg, Unc93b1, Vav2, Vcam1, Vim, Vsir, Wsb1, Xrn2, Ywhaz, Zc3hav1, Zswim6
